# LJP005 HT29 24H-PLX-4720-0.37

Organism: Homo sapiens
Source: Enrichr library LINCS L1000 Chem Pert
Set type: genes differentially expressed after treatment with a drug or compound
Resource: https://clue.io/

Up-regulated or higher (114):
AMACR ANO10 ARMCX1 ARMCX2 ARMCX3 AZGP1 BASP1 BEX1 BEX4 BNIP3L C1orf54 CAT CCNG1 CCNG2 CDK19 CEACAM6 CEP57 CFB CITED2 CP CRABP2 CXCL2 CXCL5 DECR1 DEFB1
DNAJB2 DTX4 EFNA1 EPHX1 EPHX2 ERBB3 F13A1 FTH1 FZD2 GALNT12 GAS1 GLRX GOLM1 GOLPH3L GSDMB GYG2 H2AC25 H2AC6 H2BC5 HADHB HLA-E HLA-F HMGCS2 HSPA1A IARS2
IDH1 IFI27 IFI6 IFITM1 ITM2C LAMP2 LCN2 LXN LY75 MAGED1 MAGED2 MAOA MB MME MUC16 MVP MXI1 NIPSNAP1 OLFM4 ORAI3 PAPSS2 PBXIP1 PDZK1IP1 PHYH PIK3C2B
PIK3IP1 PIK3R1 PNMA2 PROM1 PRR15L PSMB8 RAB13 RAP1GAP RARRES1 RBKS RETREG1 RPL31 RPS6KA1 RSRP1 SCGB2A1 SELENBP1 SESN1 SEZ6L2 SH3BGRL SH3YL1 SLC25A1 SLC3A1 SLC67A1 SLPI SORBS3
SOX4 ST6GAL1 SULT1C2 TBC1D8B TMC5 TP53TG1 TPM2 TRIM2 VIM VWA5A WDTC1 WFDC2 YPEL5 ZKSCAN1

Down-regulated or lower (83):
- PNO1 (partner of NOB1 homolog)
- DDX21 (DExD-box helicase 21)
- KRT13 (keratin 13)
- CXCR4 (C-X-C motif chemokine receptor 4)
- SIK1 (salt inducible kinase 1)
- TIMP3 (TIMP metallopeptidase inhibitor 3)
- PPAT (phosphoribosyl pyrophosphate amidotransferase)
- MBD2 (methyl-CpG binding domain protein 2)
- GZMK (granzyme K)
- SERPINB13 (serpin family B member 13)
- EPCAM (epithelial cell adhesion molecule)
- IL1RN (interleukin 1 receptor antagonist)
- FABP5 (fatty acid binding protein 5)
- PLK1 (polo like kinase 1)
- PPIF (peptidylprolyl isomerase F)
- EGR1 (early growth response 1)
- CD8A (CD8 subunit alpha)
- HBEGF (heparin binding EGF like growth factor)
- PAICS (phosphoribosylaminoimidazole carboxylase and phosphoribosylaminoimidazolesuccinocarboxamide synthase)
- MAPK13 (mitogen-activated protein kinase 13)
- MOXD1 (monooxygenase DBH like 1)
- GRWD1 (glutamate rich WD repeat containing 1)
- TRBC1 (T cell receptor beta constant 1)
- WARS1 (tryptophanyl-tRNA synthetase 1)
- CIT (citron rho-interacting serine/threonine kinase)
- INPP1 (inositol polyphosphate-1-phosphatase)
- EREG (epiregulin)
- DLC1 (DLC1 Rho GTPase activating protein)
- VCAN (versican)
- YRDC (yrdC N6-threonylcarbamoyltransferase domain containing)
- SFN (stratifin)
- TMPO (thymopoietin)
- POLR3K (RNA polymerase III subunit K)
- NOP16 (NOP16 nucleolar protein)
- CDC6 (cell division cycle 6)
- SERPINB5 (serpin family B member 5)
- TESC (tescalcin)
- SEH1L (SEH1 like nucleoporin)
- FOSL1 (FOS like 1, AP-1 transcription factor subunit)
- YARS1 (tyrosyl-tRNA synthetase 1)
- BOP1 (BOP1 ribosomal biogenesis factor)
- AREG (amphiregulin)
- RRS1 (regulator of ribosome synthesis 1)
- PHLDA1 (pleckstrin homology like domain family A member 1)
- GLS (glutaminase)
- GTPBP4 (GTP binding protein 4)
- DKK1 (dickkopf Wnt signaling pathway inhibitor 1)
- SPRR3 (small proline rich protein 3)
- RIOX2 (ribosomal oxygenase 2)
- DDX10 (DEAD-box helicase 10)
- PHLDA2 (pleckstrin homology like domain family A member 2)
- ODC1 (ornithine decarboxylase 1)
- NOLC1 (nucleolar and coiled-body phosphoprotein 1)
- NUP98 (nucleoporin 98 and 96 precursor)
- MTCL1 (microtubule crosslinking factor 1)
- NR2F1 (nuclear receptor subfamily 2 group F member 1)
- PUM3 (pumilio RNA binding family member 3)
- SPRR1A (small proline rich protein 1A)
- TPSAB1 (tryptase alpha/beta 1)
- GAL (galanin and GMAP prepropeptide)
- POLR1G (RNA polymerase I subunit G)
- SYNCRIP (synaptotagmin binding cytoplasmic RNA interacting protein)
- FAM216A (family with sequence similarity 216 member A)
- CTPS1 (CTP synthase 1)
- SLC20A1 (solute carrier family 20 member 1)
- BYSL (bystin like)
- EAPP (E2F associated phosphoprotein)
- RRP12 (ribosomal RNA processing 12 homolog)
- AURKA (aurora kinase A)
- TENT5A (terminal nucleotidyltransferase 5A)
- NRN1 (neuritin 1)
- AKAP12 (A-kinase anchoring protein 12)
- PUS7 (pseudouridine synthase 7)
- NDUFAF4 (NADH:ubiquinone oxidoreductase complex assembly factor 4)
- SNRPD1 (small nuclear ribonucleoprotein D1 polypeptide)
- IER3 (immediate early response 3)
- DSG3 (desmoglein 3)
- TPSB2 (tryptase beta 2)
- CXCL9 (C-X-C motif chemokine ligand 9)
- NME1 (NME/NM23 nucleoside diphosphate kinase 1)
- PTGS2 (prostaglandin-endoperoxide synthase 2)
- SRM (spermidine synthase)
- DDX39A (DExD-box helicase 39A)
